LJP006 SKBR3 24H-sirolimus-3.33
Homo sapiens, Enrichr library LINCS L1000 Chem Pert

Set type: genes differentially expressed after treatment with a drug or compound
Resource: https://clue.io/

Up-regulated or higher (39):
ABCC3, ADIRF, AMFR, AMOTL2, BHLHE41, CD55, CD9, CEACAM6, CFD, CITED2, CST3, CTSZ, DUSP5, EIF1AY, EIF2S3, GALNT7, GM2A, HBP1, ID4, IFITM1, IGFBP7, IRS2, KLF6, KLHL9, MAFF,
MVP, NEDD9, NQO1, OPTN, PALLD, REEP5, RETREG2, RPS4Y1, SCNN1A, SIDT2, SP110, SRSF6, TUBA1A, UCHL1

Down-regulated or lower (57):
- ACSL4 (acyl-CoA synthetase long chain family member 4)
- AGT (angiotensinogen)
- ALB (albumin)
- ALDH1A1 (aldehyde dehydrogenase 1 family member A1)
- ANP32E (acidic nuclear phosphoprotein 32 family member E)
- APOB (apolipoprotein B)
- APOH (apolipoprotein H)
- ASNS (asparagine synthetase (glutamine-hydrolyzing))
- ASS1 (argininosuccinate synthase 1)
- ATAD2 (ATPase family AAA domain containing 2)
- AURKA (aurora kinase A)
- AZGP1 (alpha-2-glycoprotein 1, zinc-binding)
- BIRC5 (baculoviral IAP repeat containing 5)
- BUB1 (BUB1 mitotic checkpoint serine/threonine kinase)
- CCL20 (C-C motif chemokine ligand 20)
- CDKN3 (cyclin dependent kinase inhibitor 3)
- CENPA (centromere protein A)
- CEP55 (centrosomal protein 55)
- CORO1A (coronin 1A)
- CXADR (CXADR cell adhesion molecule)
- DBI (diazepam binding inhibitor, acyl-CoA binding protein)
- DDAH1 (dimethylarginine dimethylaminohydrolase 1)
- DLGAP5 (DLG associated protein 5)
- FABP5 (fatty acid binding protein 5)
- IGFBP4 (insulin like growth factor binding protein 4)
- IL1R2 (interleukin 1 receptor type 2)
- IL32 (interleukin 32)
- ITGAE (integrin subunit alpha E)
- KIF20A (kinesin family member 20A)
- KRT14 (keratin 14)
- KRT17 (keratin 17)
- KRT5 (keratin 5)
- LUM (lumican)
- NAT1 (N-acetyltransferase 1)
- NCAPG (non-SMC condensin I complex subunit G)
- ORM1 (orosomucoid 1)
- PBK (PDZ binding kinase)
- PHGDH (phosphoglycerate dehydrogenase)
- PLAC8 (placenta associated 8)
- PLS3 (plastin 3)
- PODXL (podocalyxin like)
- POSTN (periostin)
- PROM1 (prominin 1)
- PSAT1 (phosphoserine aminotransferase 1)
- PTTG1 (PTTG1 regulator of sister chromatid separation, securin)
- REEP1 (receptor accessory protein 1)
- S100A2 (S100 calcium binding protein A2)
- SATB1 (SATB homeobox 1)
- SELENOW (selenoprotein W)
- SERPINA1 (serpin family A member 1)
- SFRP1 (secreted frizzled related protein 1)
- SGK1 (serum/glucocorticoid regulated kinase 1)
- SHCBP1 (SHC binding and spindle associated 1)
- SPAG5 (sperm associated antigen 5)
- SRM (spermidine synthase)
- SUB1 (SUB1 regulator of transcription)
- XIST (X inactive specific transcript)
